Organism: Homo sapiens
Source: Harmonizome dataset LINCS L1000 CMAP CRISPR Knockout Consensus Signatures
Set type: gene perturbation
Association: gene-gene associations by differential expression of gene A following perturbation of gene B
Measurement: gene expression by L1000 assay

Increased expression (250):
CASP10, IFIT1, HSPA1A, CXCL10, IFIT3, CFB, H2BC5, KYNU, AKAP12, ASS1, IFI44L, BST2, TNFSF10, CXCL11, LGALS3BP, RSAD2, HERC5, IFI27, L1CAM, AMDHD2, PTGER4, ISG15, ACKR3, ATF3, CRYAB,
HSPB8, GBP2, PARP12, ABCG2, TARS1, IFI44, AIM2, TNFAIP2, INPP4B, AZGP1, DUSP5, TM9SF3, NEFH, WARS1, TENT5A, GCH1, C21orf91, HSPA6, OGT, AKR1C3, MX2, TPD52, CDKN1A, GBP1, BRD4,
SAMD9, MXRA5, H1-2, PLAAT4, IRF1, AMOTL2, BAZ2B, ISG20, EIF4G1, RTP4, PIEZO2, MYOF, OASL, RIGI, CLEC2B, SLC2A6, AEBP1, NBPF10, IFI16, SOX4, TMEM176B, RETREG2, TYMP, IER5, OSBPL10,
XAF1, PICALM, EIF5B, CXCR4, TSC22D2, ADCY9, HSPH1, IFIT2, PLAAT3, ARHGEF3, QPRT, BIK, NOAZFP, HMOX1, IFIH1, CCL8, RBM34, CP, TAP1, H2BC12, EFNA1, MBNL2, DDX3X, ZHX2, IGF2BP3,
DNAJA3, ITCH, TSPAN8, SNAPC1, ARPP19, FOSB, ASPA, SERTAD2, RAB8A, SSX1, NEAT1, ATP6V1C1, FNDC3B, RUNX1T1, HPD, EPB41L3, ADM, MX1, VNN1, FEM1C, ABAT, CHST15, DNAJA1, SYNGR3, OLFML2A,
GADD45A, TDRD7, SENP6, H2AC6, ZBED2, TGFBR3, OAS2, LARP1, HERC6, HK2, TRIB2, USP18, PPFIA1, AVIL, TRANK1, PNOC, TDO2, IRF9, RHOB, JMJD6, SOCS1, RGS16, PANX1, YAP1, RUBCN,
ECPAS, PLK2, APOL6, TRIB3, STAT1, BRD2, PDCD6, FAM13B, CRISPLD2, IFI6, IL7R, NRCAM, SOWAHC, U2SURP, CCN3, ZKSCAN1, DST, GPNMB, IRF7, IGF2R, STK38, CDV3, ATP2A3, SERINC1, IL13RA2,
ZNF165, FIP1L1, SULT1A1, H2AC8, SCARB2, SLC39A14, FHL2, ZMAT3, WASL, FTH1, ELMO1, OPTN, FBXL12, RND3, SCN3A, POLG2, FUT9, ZEB2, SLC7A8, MAGEA3, SH3GL2, LPCAT1, NLGN4X, RC3H2, APOL1,
HTR2B, PRSS21, GAB2, RNF19B, DMXL2, ATF4, NIPBL, TNFRSF21, HDAC9, ABCC1, AKAP8L, KANK1, CHIC2, MYRF, PSAP, COBLL1, ADAR, ZBTB35, MGRN1, ANGPTL2, AFF4, PLXNB2, WAPL, CSGALNACT1, CERT1,
GRK5, SORL1, LY6E, LAMP1, CDK5RAP3, MED13, ITGB4, CD38, SUSD6, RAB29, MAU2, TMEM140, ELL2, MXI1, USP9X, H2BC9, RHOBTB3, BTN3A3, PTEN, MICAL3, ITIH5, GAREM1, ERAP2, TAP2, RRAGC

Decreased expression (250):
SRGN, S100A8, HOPX, ANO10, LYZ, CHI3L1, CSTA, TUBA1A, ARID4A, POLE2, SIRT3, RPS4Y1, H1-0, S100A9, DLK1, GAPDH, PLK1, GJA1, GSTA4, SELENOP, QPCT, IMPA2, SMAGP, CLEC11A, STEAP1,
NEBL, GABRP, CETN2, TMEM231, RUVBL1, NETO2, NDRG2, TSPYL5, HMGB3, CTSG, FAM171A1, SPINK5, SPRR1B, AKAP7, DNMT3A, ALDH2, KRT2, CIAO3, SNRPB, RAB25, LORICRIN, MMP9, AQP4, CST3, NRGN,
ZNF185, SLC25A14, KRT1, FADS1, RAPSN, NTS, LEFTY1, ZNF226, CPA3, CIT, MS4A3, PITX3, TYROBP, TACSTD2, BCL11A, IDH2, RUBCNL, CLCA1, DHCR7, TRPS1, IDI1, CEBPA, TMEM14B, ACAT2, CD200,
GNAS, NPY, TWF2, SPA17, IGFBP2, COX7A1, HPF1, MLF1, RAB13, KRT5, IGFBP4, LRRC17, PKP1, SLC47A1, KRT10, PCCA, NT5DC2, ANP32E, GINS1, MBOAT2, RPS5, DSG1, MPO, AKR7A2, RPA3,
KIF15, RCN2, SFTPA2, MAGED1, LXN, RPL39L, FXYD6, TRPM4, CNN3, ENO1, TYRP1, H1-10, RNASE1, SCGB1A1, ELK3, PGD, HS3ST1, SORBS3, SFTPD, PNKP, PSD3, ASB13, NUSAP1, HIGD1A, CCL21,
KRT6B, ARL3, UBE2E3, NEK2, RAB11A, CST6, CEACAM5, FGFR1, PEX7, HPGD, COMMD8, PKM, SRP9, MUC2, CALR, SESN1, SOX11, RGCC, MBOAT7, ELANE, SUMO3, NSDHL, SPAG16, CTNNBIP1, ALOX5,
TIMM8B, LYVE1, EPHX1, LY6D, TSPAN5, LAPTM5, BIRC5, PCYOX1L, ZDHHC6, HS3ST2, CDCA3, SLC2A4RG, HBB, GPX1, ATRAID, MARCO, GLB1L2, IFT52, MT3, BRINP2, NBEAL2, COX16, RFC5, EREG, NDUFB6,
LAMP5, TPGS2, TSPYL4, SLC37A4, MOXD1, TM7SF2, CEP15, CCKBR, DLGAP5, FABP7, FCGRT, MANSC1, FOXG1, ZSCAN18, PAMR1, CDC42, MXD3, SKIC8, AREG, IMPDH2, VCAN, PLBD1, TCF4, NPTX2, LRRC20,
CPNE3, NME4, FSTL1, MANF, SMARCA1, THYN1, EPHB2, MB, PTOV1, S100P, EMP2, RARRES1, ALDH3A1, NR3C2, ACP6, KIFC1, SERPINA1, IFT46, NDUFA7, CXCL14, HMBS, MAP2K6, FN1, SFTPB, LYPLA1,
RALY, CENPBD2P, IFT57, PPIH, SNRPG, PLEKHJ1, CYFIP1, CD52, SNRNP25, NUDT11, PRKD3, VPS72, NPM3, ERG28, NFATC3, ME1, PLCH1, PRDX3, HAL, ECHDC2, MARCKSL1, COX5A, MYBPC1, PLAGL1, SEPHS1

Gene set: SEMA3G
Link: https://ncbi.nlm.nih.gov/gene/56920
